# venetoclax_A-427

Organism: Homo sapiens
Source: Harmonizome dataset Tahoe Therapeutics Tahoe 100M Perturbation Atlas
Set type: drug perturbation
Association: gene-drug perturbation associations by differential expression of gene following drug perturbation
Measurement: gene expression by RNA-seq

venetoclax perturbation in A-427 cell line (Tahoe Therapeutics)

Increased expression (100):
- HSP90AB1 (heat shock protein 90 alpha family class B member 1)
- HSP90AA1 (heat shock protein 90 alpha family class A member 1)
- VIM (vimentin)
- HSP90B1 (heat shock protein 90 beta family member 1)
- ALDH1A1 (aldehyde dehydrogenase 1 family member A1)
- ANXA1 (annexin A1)
- MMP12 (matrix metallopeptidase 12)
- PDE4D (phosphodiesterase 4D)
- NPM1 (nucleophosmin 1)
- KIF5B (kinesin family member 5B)
- NLGN1 (neuroligin 1)
- NAP1L1 (nucleosome assembly protein 1 like 1)
- SEMA3A (semaphorin 3A)
- HNRNPA2B1 (heterogeneous nuclear ribonucleoprotein A2/B1)
- DST (dystonin)
- TOP2A (DNA topoisomerase II alpha)
- ENO1 (enolase 1)
- SMC4 (structural maintenance of chromosomes 4)
- XPO1 (exportin 1)
- TENM3 (teneurin transmembrane protein 3)
- MDM2 (MDM2 proto-oncogene)
- TPI1 (triosephosphate isomerase 1)
- CALR (calreticulin)
- HDAC9 (histone deacetylase 9)
- HSPD1 (heat shock protein family D (Hsp60) member 1)
- FXR1 (FMR1 autosomal homolog 1)
- CALM2 (calmodulin 2)
- CENPF (centromere protein F)
- HNRNPU (heterogeneous nuclear ribonucleoprotein U)
- LDHA (lactate dehydrogenase A)
- CDK6 (cyclin dependent kinase 6)
- SYNE2 (spectrin repeat containing nuclear envelope protein 2)
- SMCHD1 (structural maintenance of chromosomes flexible hinge domain containing 1)
- AREG (amphiregulin)
- ERBB4 (erb-b2 receptor tyrosine kinase 4)
- MYL12A (myosin light chain 12A)
- BIRC3 (baculoviral IAP repeat containing 3)
- TMSB10 (thymosin beta 10)
- MKI67 (marker of proliferation Ki-67)
- NUCKS1 (nuclear casein kinase and cyclin dependent kinase substrate 1)
- ZBTB20 (zinc finger and BTB domain containing 20)
- ECT2 (epithelial cell transforming 2)
- GOLGB1 (golgin B1)
- CLDN1 (claudin 1)
- TPM3 (tropomyosin 3)
- NIPBL (NIPBL cohesin loading factor)
- GJA1 (gap junction protein alpha 1)
- MPG (N-methylpurine DNA glycosylase)
- ERRFI1 (ERBB receptor feedback inhibitor 1)
- CANX (calnexin)
- MYL6 (myosin light chain 6)
- ZSWIM6 (zinc finger SWIM-type containing 6)
- KTN1 (kinectin 1)
- MYL12B (myosin light chain 12B)
- WWOX (WW domain containing oxidoreductase)
- BNIP3 (BCL2 interacting protein 3)
- DYNC1H1 (dynein cytoplasmic 1 heavy chain 1)
- CKAP5 (cytoskeleton associated protein 5)
- ROBO2 (roundabout guidance receptor 2)
- IFIH1 (interferon induced with helicase C domain 1)
- TPX2 (TPX2 microtubule nucleation factor)
- ZNF292 (zinc finger protein 292)
- EIF3A (eukaryotic translation initiation factor 3 subunit A)
- PTGES3 (prostaglandin E synthase 3)
- NEK7 (NIMA related kinase 7)
- PCM1 (pericentriolar material 1)
- PDIA6 (protein disulfide isomerase family A member 6)
- PTMA (prothymosin alpha)
- SMC3 (structural maintenance of chromosomes 3)
- SEMA3C (semaphorin 3C)
- NEBL (nebulette)
- STMN1 (stathmin 1)
- ROCK1 (Rho associated coiled-coil containing protein kinase 1)
- YBX1 (Y-box binding protein 1)
- PLK2 (polo like kinase 2)
- PRKDC (protein kinase, DNA-activated, catalytic subunit)
- NCAPD2 (non-SMC condensin I complex subunit D2)
- XRCC5 (X-ray repair cross complementing 5)
- YWHAZ (tyrosine 3-monooxygenase/tryptophan 5-monooxygenase activation protein zeta)
- CRISPLD1 (cysteine rich secretory protein LCCL domain containing 1)
- VMP1 (vacuole membrane protein 1)
- HNRNPR (heterogeneous nuclear ribonucleoprotein R)
- CCT5 (chaperonin containing TCP1 subunit 5)
- SET (SET nuclear proto-oncogene)
- CEP192 (centrosomal protein 192)
- PRKCI (protein kinase C iota)
- TNPO1 (transportin 1)
- YBX3 (Y-box binding protein 3)
- HNRNPA1 (heterogeneous nuclear ribonucleoprotein A1)
- SPTBN1 (spectrin beta, non-erythrocytic 1)
- EIF4G2 (eukaryotic translation initiation factor 4 gamma 2)
- SPAG9 (sperm associated antigen 9)
- SQSTM1 (sequestosome 1)
- PRRC2C (proline rich coiled-coil 2C)
- PDK4 (pyruvate dehydrogenase kinase 4)
- ARID1B (AT-rich interaction domain 1B)
- CSDE1 (cold shock domain containing E1)
- CAND1 (cullin associated and neddylation dissociated 1)
- KDM3A (lysine demethylase 3A)
- HMGB2 (high mobility group box 2)

Decreased expression (100):
EGR1, NHSL1, EHBP1, RASAL2, ZNF804A, RAB7A, SMURF2, SERPINB2, SRGAP1, GAPDH, HMGA1, ACTG1, NABP1, TFPI, NAV3, RPL35A, CUBN, ASPH, CCN2, UBE2E2, KCMF1, P4HB, DIP2B, RERE, KDM4C,
HMGA2, INTS6, KCNQ5, EIF4G3, FASN, GPHN, L3MBTL4, MARCHF4, LARP4B, ANK2, RPS13, NECTIN3, CMIP, UAP1, RPL13A, ATN1, CDH12, DIAPH2, RCC1, RPS21, MTCL1, BMPR1B, TM4SF1, RCOR1, TNFRSF10B,
RPL37A, ERC1, HLA-A, PITPNC1, MTHFD1L, SYT1, MAP1LC3B, MSRB3, NR5A2, KMT2D, PTPRF, FGFR1, CDK17, TAPBP, SLC2A3, SLC20A2, THSD4, BRD4, ATP5F1B, SHC1, EGFR, VCAN, PGGHG, UBE2D2, PCBD2,
SESN2, DNAH14, RPS24, EEF1D, COMMD1, MCL1, RPS29, DENND5A, FOSL1, DCBLD2, RPL31, TIMP2, NLK, FADS2, PACS1, RPL34, DENND1A, SLC7A5, HSPB1, KSR2, SLCO1B3, NUFIP2, RPL28, POLR2A, AHRR
